# CNX-774

Organism: Homo sapiens
Source: Enrichr library LINCS L1000 Chem Pert Consensus Sigs
Set type: genes differentially expressed after treatment with a drug or compound
Resource: https://maayanlab.cloud/sigcom-lincs/#/Download

Up-regulated or higher (236):
PTGER3, ATF5, CTH, FABP1, SLC3A2, NRCAM, SLC2A2, SCAND1, ABHD3, FOXD1, CEP55, F5, AHCYL1, SEPHS1, CA2, TNFRSF1A, PCK2, SERPINB3, GREM1, AMDHD2, MXRA5, PYCR1, PELI2, CYTL1, AP3D1,
ENOPH1, PFN2, XPOT, CNIH1, ADM, LEF1, AVL9, ATP9B, FGG, IFRD1, ALDH3A1, TMEM70, OLFML2A, EVI2A, SDF4, GOT1, GALNT12, CLCN7, SERINC5, SMAD2, SLC7A11, NARS2, CALCA, APOB, F12,
FABP4, CDKN3, IL1RN, TFF3, SLC38A6, AGPAT2, CBS, TMEM126B, TIMM9, HMG20B, GK, RRBP1, ATP6V1B2, INTS6, PI3, CEBPG, CEBPB, ALAS1, SUPV3L1, SEL1L, AADAC, PTER, MRPL57, ATP2A3, ASS1,
RCBTB1, RFC5, CTSV, SERPINB4, SMCO4, ALDH2, TMEM135, FEM1B, ALG8, SLC43A1, POP5, RNF130, CHAC1, TRIB3, GOLGA5, KYAT3, PSAT1, PCSK1, POLR3G, DDX42, CYP4F3, HOXC10, LGALS3BP, DDIT3, BRD2,
LECT2, PIGK, HSPA13, RMI1, MBP, KRCC1, GGCT, CHI3L1, EFR3A, CALCB, SLC25A15, HYOU1, AKR1C1, TCEA1, COL11A1, TPP1, TECR, SORD, CTSK, CCNF, TEX30, SLC7A8, RRAGD, TNC, MFAP4,
KRT16, SHMT2, MMP2, COL15A1, HAL, SLC39A14, TUBGCP3, CCPG1, DDIT4, AKR1C2, KIF5B, TDO2, PHGDH, TXNRD1, PTP4A3, ARG2, IGFBP5, C2CD5, GC, TAX1BP3, DPAGT1, IGFBP1, MTHFD2, TPD52, LIPG,
LRIF1, ASNS, SPINK1, GEM, AKR1B10, ANKRD10, NQO1, SLC38A1, CDC20, CPS1, CDH19, PCCB, ALG5, NTS, AMPH, LONP1, SQSTM1, COL5A2, GNAS, TBL1X, NAP1L3, HHEX, ANKRD11, SLC7A5, TMEM158,
TRAPPC3, AFM, CLGN, FGB, INHBE, AP1S2, STAB1, TGDS, TBC1D31, EDEM1, STC2, LMO4, MKKS, GPM6B, SLC26A2, PPARG, NECTIN3, COL6A2, ZC3H13, PLIN1, GPX2, GOLM1, MMP11, ATF4, TM9SF3,
LRRC8D, C1R, MAN2A1, NOAZFP, PDGFA, PSPH, DNAJA3, ZNF91, SLC38A4, LUM, SRD5A1, FGA, PDE3B, NEDD4, ATP6V0E2, PTP4A1, ASPN, GDF15, MMP1, TMEM123, SLC35D1, MFSD12, CFB, C1S, LBP,
AKR1C3, EIF4EBP1, NUPR1, SPP1, GRIA2, CNPY3, AGT, MGAT2, HSPA2, SLC7A1, TMEM260

Down-regulated or lower (249):
ABCG2 ADAMTS1 ADD3 ADGRF5 ADIRF AIM2 AKAP12 AKR1B1 ALCAM ALDH5A1 ALOX15B ALOX5AP ANK3 ANOS1 ANXA1 ANXA3 APLP2 APOBEC3G APOL1 AREG ARHGAP29 ARHGDIB ARNT2 ATP8A1 AUTS2
AZGP1 B4GALT5 BCL2A1 BHLHE41 BIRC3 BNIP3L BRINP3 BST2 BTG2 C7 CARD10 CAST CAV2 CCL5 CCT2 CD200 CD3D CD52 CD59 CD83 CDC42 CDH3 CEACAM6 CEBPZ CETN2
CFLAR CKB CLDN10 CLDN4 CLDN5 CLU COG7 COL4A3 COLEC11 CPM CRYBG1 CS CTSS CXCR4 CYB5A CYP4B1 DAZAP2 DENND2D DLK1 DMD DNAJA1 DRC9 DUSP2 E2F2 EDNRA
EFHD1 EFNB2 EIF3I ELL2 EMX2 ENC1 ENPP2 EPCAM EREG ERG EXPH5 EYA1 EZR FABP6 FABP7 FAM171A1 FAR2 FERMT1 FGFR3 FHOD3 FKBP14 FOLR1 FOSB FOSL2 FSCN1
GJA1 GLUL GPR137B GRB7 HACD3 HBB HLA-DQA1 HOPX HS3ST1 HSPA8 HSPB1 ID3 ID4 IFT57 IL2RG ILK IRF6 IRX5 ISG20L2 ITGB6 IVNS1ABP JAG1 JOSD1 JUN KCTD12
KIAA0040 KLF6 KLF7 KRT19 KRT7 KRT8 LAMA3 LAMC2 LAPTM5 LAT2 LIMCH1 LITAF LMO2 LTA4H LTF LXN LY75 LYZ MAFF MAOA MAOB MAP7 MARCKS MCAM MEF2C
MLF1 MS4A1 MSMO1 MVP MXRA7 MYLIP MYO6 NDNF NDP NDRG1 NDRG2 NEDD9 NIP7 NR4A1 NR4A2 NR4A3 NUDT4 OLR1 P3H2 PAPSS2 PBX1 PDE4B PEG3 PFKFB3 PLAT
PLEK2 PLLP PLPP3 PRKD3 PRSS21 PSMB8 PSMC3 PXMP2 RAB5C RAC2 RASGRP1 RASSF2 RBM3 RGCC RIOK3 RNASE1 RSL1D1 SCGB1A1 SCGB1D2 SCGB2A1 SDC4 SELENBP1 SELENOW SERPINA5 SERPINB6
SFTPD SGK1 SLC15A2 SLC1A1 SLC22A4 SLC39A8 SLC6A8 SMS SNX11 SORBS2 SORL1 SPRY1 SRGN STAR STK17A SYNPO TACSTD2 TAGLN2 TARP TBC1D4 TBC1D9 TBX2 TCF4 TCTA TFPI
TFPI2 THBS1 TM4SF1 TMEM131L TMPRSS2 TMSB15A TNFAIP3 TNFSF10 TPM4 TRIB1 TSPAN5 TSPAN8 TSPO TUBB2A TUBB2B TXNIP UBE2G2 VAMP8 WFDC2 WIF1 YWHAQ ZBTB38 ZNF331 ZNF394
